LJP008 HCC515 24H-entinostat-10
Homo sapiens, Enrichr library LINCS L1000 Chem Pert

Set type: genes differentially expressed after treatment with a drug or compound
Resource: https://clue.io/

Up-regulated or higher (115):
PRAF2, CPD, LCN2, PNMA8A, EGR3, IFI6, TUBB2B, HOMER1, IFI44L, CYBB, INHBB, SLC2A5, FYB1, ASPH, TXNRD1, ENO2, TPM2, VAT1, INSR, CHI3L1, MTCL1, PCCA, CDK5RAP3, WIPI1, ISG15,
PLIN2, SCPEP1, NCALD, HERC6, CLIC4, LPIN1, CFD, PLVAP, CD36, COL1A1, NPTX2, NTS, EDNRB, SLC67A1, PLCB1, DUSP6, GDF15, MMD, CDKN1A, SQSTM1, XIST, HPCAL1, CD14, SST, EFNB2,
CYP1B1, NQO1, CLDN10, PDP1, TUBB2A, ASMTL, CTSL, MX1, IFIT1, SULT1C2, HBB, GOLM1, POLR1D, QPCT, GPR137B, KRT81, ME1, GSDMB, OLFM4, TARP, SC5D, XAF1, SYT17, SMARCA1, IKZF1,
PLAT, IGFBP5, LGMN, TRIB2, OAS1, STAT1, STC1, TIPARP, RRAGD, ID4, PAK1, STXBP1, JAG1, EGR1, AAMDC, PNP, DUOX2, DNAJC6, RPS11, TM4SF1, CTSB, LGALS1, SAT1, TIAM1, DUSP10,
CAV2, SRPX, DNAJB1, TNFRSF21, TNNT1, SLC2A3, ATF3, LYZ, CPA3, F2RL1, PECR, TUBA1A, POPDC3, EHBP1, FZD7

Down-regulated or lower (80):
IGHMBP2, RPS4Y1, CDC25A, KIF20A, BIRC5, NAT1, MAPK13, PBX1, JADE2, FMOD, HNRNPA1, POLE2, MAL, TOP2A, CALR, FOXM1, RAD51AP1, ADI1, YWHAE, KDM5D, COL9A3, NR1H2, CKS1B, LMNB1, DCK,
EFS, SLC39A8, GRWD1, PENK, NFKBIA, PLK1, PBK, MAD2L1, XBP1, CCNB2, SNRPB, TSPAN8, EIF1AY, EZH2, CCND2, SMC4, PIGB, SHC1, ESPL1, MCM4, LSM5, CLU, CENPN, DBF4, NSD2,
DLK1, PCNA, MCM2, GINS1, MELK, DTL, RACGAP1, PRC1, USP13, HOPX, RRM1, DDX3Y, CDC6, SPINK5, PCLAF, RRM2, FANCG, HMGB2, GINS2, USP1, GUSBP11, ARHGDIA, STMN1, RFC2, CCNA2,
MCM5, TP53, C1orf116, SUV39H1, TYMS
